Organism: Homo sapiens
Source: Enrichr library Old CMAP
Set type: genes differentially expressed after treatment with a drug or compound
Resource: http://www.broadinstitute.org/cmap/

Up-regulated or higher (100):
- OCRL (OCRL inositol polyphosphate-5-phosphatase)
- CCDC28A (coiled-coil domain containing 28A)
- PADI2 (peptidyl arginine deiminase 2)
- PTPRA (protein tyrosine phosphatase receptor type A)
- SCD (stearoyl-CoA desaturase)
- ATOX1 (antioxidant 1 copper chaperone)
- PPIL2 (peptidylprolyl isomerase like 2)
- DPF2 (double PHD fingers 2)
- RRBP1 (ribosome binding protein 1)
- PWP2 (PWP2 small subunit processome component)
- CBY1 (chibby 1, beta catenin antagonist)
- IFIT2 (interferon induced protein with tetratricopeptide repeats 2)
- PCYT1A (phosphate cytidylyltransferase 1A, choline)
- GRK6 (G protein-coupled receptor kinase 6)
- CDKN2C (cyclin dependent kinase inhibitor 2C)
- BAIAP2 (BAR/IMD domain containing adaptor protein 2)
- GIPC1 (GIPC PDZ domain containing family member 1)
- TUBA4B (tubulin alpha 4b)
- PDE8A (phosphodiesterase 8A)
- DLGAP1 (DLG associated protein 1)
- CUX1 (cut like homeobox 1)
- TSPY1 (testis specific protein Y-linked 1)
- LMF2 (lipase maturation factor 2)
- IRAG2 (inositol 1,4,5-triphosphate receptor associated 2)
- LUZP1 (leucine zipper protein 1)
- KRT75 (keratin 75)
- MCF2L (MCF.2 cell line derived transforming sequence like)
- RRP12 (ribosomal RNA processing 12 homolog)
- GLRX3 (glutaredoxin 3)
- EPM2A (EPM2A glucan phosphatase, laforin)
- CACFD1 (calcium channel flower domain containing 1)
- VAC14 (VAC14 component of PIKFYVE complex)
- PTDSS2 (phosphatidylserine synthase 2)
- BATF (basic leucine zipper ATF-like transcription factor)
- GUCY1A1 (guanylate cyclase 1 soluble subunit alpha 1)
- MAGOHB (mago homolog B, exon junction complex subunit)
- PIGV (phosphatidylinositol glycan anchor biosynthesis class V)
- ATXN8OS (ATXN8 opposite strand lncRNA)
- KLK10 (kallikrein related peptidase 10)
- PHLPP2 (PH domain and leucine rich repeat protein phosphatase 2)
- GM2A (ganglioside GM2 activator)
- DIXDC1 (DIX domain containing 1)
- ORC2 (origin recognition complex subunit 2)
- TMEM161A (transmembrane protein 161A)
- SPDEF (SAM pointed domain containing ETS transcription factor)
- ERMP1 (endoplasmic reticulum metallopeptidase 1)
- PTCD1 (pentatricopeptide repeat domain 1)
- DHX8 (DEAH-box helicase 8)
- SLC11A2 (solute carrier family 11 member 2)
- MED8 (mediator complex subunit 8)
- HK2 (hexokinase 2)
- LINC03124 (long independently transcribed non-coding RNA 3124)
- ETV5 (ETS variant transcription factor 5)
- THADA (THADA armadillo repeat containing)
- HIF1AN (hypoxia inducible factor 1 subunit alpha inhibitor)
- ACAN (aggrecan)
- PLEKHM2 (pleckstrin homology and RUN domain containing M2)
- ANKRA2 (ankyrin repeat family A member 2)
- NNAT (neuronatin)
- SYDE1 (synapse defective Rho GTPase activating protein 1)
- GIT2 (GIT ArfGAP 2)
- RAD23B (RAD23 nucleotide excision repair protein B)
- TMEM176A (transmembrane protein 176A)
- PRKAR1B (protein kinase cAMP-dependent type I regulatory subunit beta)
- PPME1 (protein phosphatase methylesterase 1)
- PCYT1B (phosphate cytidylyltransferase 1B, choline)
- MXD4 (MAX dimerization protein 4)
- TMEM127 (transmembrane protein 127)
- GTF2F1 (general transcription factor IIF subunit 1)
- DENND1B (DENN domain containing 1B)
- PLD2 (phospholipase D2)
- DYRK1B (dual specificity tyrosine phosphorylation regulated kinase 1B)
- MAFF (MAF bZIP transcription factor F)
- GPKOW (G-patch domain and KOW motifs)
- GIMAP5 (GTPase, IMAP family member 5)
- NHLH1 (nescient helix-loop-helix 1)
- MED16 (mediator complex subunit 16)
- PIK3IP1 (phosphoinositide-3-kinase interacting protein 1)
- ZBTB40 (zinc finger and BTB domain containing 40)
- B4GALNT1 (beta-1,4-N-acetyl-galactosaminyltransferase 1)
- GAST (gastrin)
- AHCYL2 (adenosylhomocysteinase like 2)
- SMARCD3 (SWI/SNF related BAF chromatin remodeling complex subunit D3)
- DHX29 (DExH-box helicase 29)
- PRY (PTPN13 like Y-linked)
- SCARB2 (scavenger receptor class B member 2)
- HDAC6 (histone deacetylase 6)
- HLA-DPB1 (major histocompatibility complex, class II, DP beta 1)
- IL1RAP (interleukin 1 receptor accessory protein)
- FGFR1 (fibroblast growth factor receptor 1)
- GK (glycerol kinase)
- BMAL1 (basic helix-loop-helix ARNT like 1)
- LUC7L (LUC7 like)
- TCN1 (transcobalamin 1)
- MROH7 (maestro heat like repeat family member 7)
- ELAVL4 (ELAV like RNA binding protein 4)
- CA12 (carbonic anhydrase 12)
- MTSS1 (MTSS I-BAR domain containing 1)
- CD6 (CD6 molecule)
- BTN2A1 (butyrophilin subfamily 2 member A1)

Down-regulated or lower (100):
AAAS ABCA7 ABCG2 ACOX2 ACVRL1 ADAM23 ANAPC2 APOA1 ASAP1-IT1 BLNK CAPN5 CASZ1 CCNL2 CCZ1B CD3D CD79A CHMP6 CLEC2B CLEC4E CPA3 CRYAB CST4 DENND6B DNMBP DOK2
DSG2 DSG3 EIF2AK2 EPHX1 EPS8L3 FOSL1 FSTL4 GP6 GPC3 GPR18 GSTA4 HSPA2 IL15RA IL36RN JADE3 KIF5A KIR2DL3 KLC2 KLF15 LEFTY1 LHB LIPF LMAN2L LRCH3 LYRM9
MAL MAPK12 MB ME3 MED9 METTL2B MFAP2 MORC4 MYBBP1A MYL2 MYOC N4BP3 NAT8 NCS1 NDUFAF3 NOTCH4 NTHL1 OCEL1 OMG OR7A17 OVGP1 PCDHB1 PCSK1N PDGFD PIGR
PITRM1 PLA2G10 PLBD1 PNOC PRSS8 PYGM RABL3 RAMP3 RASIP1 RLBP1 SCPEP1 SHPK SIGLEC15 SLC29A3 SLC30A1 SLC50A1 SNRNP35 SP1 SPAG11A SPP2 SPTBN5 SUSD4 TMSB15B TSPO2 VPS52

Gene set: wortmannin-389
